Markers Of CA4 Field In Hippocampal Formation PMID22996553
Homo sapiens, Enrichr library HDSigDB Human 2021

Study: PMID:22996553
Set type: gene signatures collected for Huntington's disease research
Resource: https://www.hdinhd.org/

Genes (36):
FBLN5, CLEC18B, DCSTAMP, KRT14, GFAP, WNT5A, RASL12, CLEC18C, TNC, VAV2, SRPX, KCNA6, LCN8, TG, IGF1, AQP1, CDH15, UNC13C, C4A, C4B_2, B3GAT2, CPNE2, PODNL1, PRPH, ADCYAP1,
NPNT, CARTPT, OSR1, ABI3BP, TRPS1, ANGPT1, ADRA2A, C4B, STK32B, CLEC18A, DMRT3
